Organism: Homo sapiens
Source: DSigDB
Evidence: expression signature from Connectivity Map microarrays

Up in PC3 cells (9):
TNFAIP3, SERPINE1, CCN1, HERPUD1, ADRB2, AMIGO2, DENND3, GPRC5B, TGFB2

Compound: nisoxetine
